Gene list: MRGPRX3 knockdown 96h A549
Species: Homo sapiens
Database: Enrichr library L1000 Kinase and GPCR Perturbations
Set type: genes differentially expressed after knockdown, knockout, mutation or overexpression of the named gene
Resource: https://clue.io/

Up-regulated or higher (300):
DIO2 PROSER1 APOL6 LSM12 EIF5A LOC100507619 MED25 TTC12 SFTPD FDPS VIPAS39 RPL10 POU4F2 RTF1 TPI1 SLC17A7 PRKY KDSR UROD IFNA7 BFSP2 PF4V1 HNRNPK MECP2 PGGT1B
PDSS1 HAMP TTLL5 CCDC40 JPH2 CACNA1H ALDH8A1 HLA-E MTNR1A TBX10 FAIM2 ZNF639 LINC01565 LOC100134713 INHA EIF5A2 PDCD11 SCNN1A HAUS7 INPP5E PRMT8 SAFB2 MYH7 ZNF205-AS1 MRE11
MGC2752 GNAT1 ZKSCAN5 TIMM23 HNRNPF DRC3 TXNIP DSG2 DNAJC17 RUVBL2 S100A5 IARS1 TAS2R14 FABP3 KIF18A PCCA STAT5A ADAP1 RAB3GAP1 TAF1C SPTB CRLF2 NEUROD6 ELK4 BTF3P11
ABL2 CDKN2C LOC730227 TRMU TMEM74B INO80D MED20 CRTAC1 H3-4 HPCA ATP6V0A4 RPAP1 GUCY2D YIPF4 CTAG2 LMX1B GEMIN7 ADRA2C ELOVL5 FARS2 SLITRK2 BOLA1 IFNA8 GPR63 IFIT5
CHST4 EEF2 H4C7 TRBC2 LOC100130741 PDE4A ANGPTL8 RPL39 USP22 DAP3 EWSR1 TUBGCP5 TUB PSMB4 PTPRU INSRR PRPSAP2 PLA2G1B OSBPL10 TEX261 ACTR5 MYH1 PPP3R1 ABCF2 SRP14
CASP2 CMTR1 PPP1R37 RPL37A CHAT ULK2 ZMYM4 SERPINE1 UBE2L3 SPIN2A VPS28 PRKCB DCTPP1 ASIC2 CIITA ASB8 FASTKD3 ANAPC2 ZIC4 PA2G4 SLC35A1 FH CADPS MC1R NOSIP
CDC5L PRY CNOT9 AZI2 CDCP1 CCDC33 GTF2A1 RNF40 SCAI SERPINA3 PCDHA5 ADAMTS12 FASTKD4 ROM1 SNX15 EXOSC2 KCNA6 GBX1 CNIH1 ATP6V1B1 IL23A CCNT2 TASL SIGLEC9 GAST
LDOC1 OR12D2 MIER2 UBA6 FPR2 PIEZO1 GPR162 GPR161 CAMK2A MC3R NR1H2 ACO2 EIF1AX HBBP1 GABRG3 VSX1 LANCL2 FGF22 PAK5 CSTB MLXIP BRIX1 PDHX PCDHGA9 ZBTB18
SLC10A2 PPY2P TLR4 S1PR2 MRPS18A ABCG4 TAP2 PRAMEF10 HMX1 NEIL1 BUB1 BCL2L10 MKRN1 RPUSD2 ZBTB22 IQGAP1 TMEM267 RAD54L2 DDX6 HOXA6 TRIP11 THPO HEG1 MAGOH2P MRS2
FGF21 ITSN1 TNIP3 ATG101 IAPP ZNF355P CDADC1 SNX10 DOT1L C5AR1 VDAC3 SDF2L1 MDFI CTLA4 TUBA3C TF RARS1 TMC5 DRICH1 OSM SPTAN1 MED27 TTC38 AP1G2 CRYBA4
SGK1 CD2BP2 UPF3A ABT1 ADTRP ZBTB40 FILIP1L ASIC1 MUM1 LILRA5 RUSC2 PRPH2 ART4 EPN2 C6 ASMTL-AS1 PIWIL2 ANKRD26 HUS1 CDS2 NGDN RASGRF1 GNRH2 SLC35E1 THRA
GJA4 SIX5 GRIN1 NPAT EIF4E2 PTGES3 TBK1 UBA7 COX6A2 TAB1 STARD8 ATP2A1 IFNA10 MAPKAPK5 RPL14 ATP5F1D NIPBL MED22 TSPAN8 GDNF TGS1 APOA1 POU6F1 KDM8 FBXL18

Down-regulated or lower (300):
ZNF408, PAPSS2, ACSBG2, AHCYL1, FAU, SLC52A2, PFKFB3, TCF15, TIMP1, PRM2, OXA1L, APTX, RABL3, ADM, CCDC85B, FBXO24, NOP14-AS1, KRT23, IDH1, GPR3, RND3, COL8A1, SENP6, LZTS1, EIF4G2,
ANXA7, ATP8A2, SLC17A5, LSM3, MGC4859, USP25, TSKS, UCHL1, ENPP1, SFRP5, SDC1, PC, STK11, ARRB1, LIMD1, MGAT4B, SASH3, STOML2, OR1F2P, PDIA2, POLI, FRMD1, ATP5ME, ZBTB17, ABCA7,
SEL1L, PIDD1, NTNG1, TBXAS1, MTRF1L, ITGB5, MFN2, NSL1, RNF208, LRRFIP2, OTOF, ADRB3, TMEM209, MRPS12, CEACAM21, SLC7A5, CD81, KPNA5, ABCA11P, CACFD1, RBBP4, PFN1, RPS4Y1, HNF1B, NRIP2,
MRPL13, SLC38A1, COLEC12, PLEKHA5, CRYBB2, GRM4, NR2F6, VPS26C, MAGEL2, TBL1Y, ORAI2, VIM, TSC22D4, GPR132, CACTIN, EXOSC4, ULBP1, STAB1, OPRL1, GRAP2, PRLH, PPP6R1, PLK4, F11R, SPIN1,
ARID3B, HOXB8, LOC202181, IARS2, BMPR1B, CLTCL1, AKR1B1, CCT5, NDRG3, MAP6D1, NDUFA9, DOK4, ARPC5, HTR3B, IHH, GGPS1, ZKSCAN3, PRX, AXL, RAB3IL1, LOC81691, RAB2A, RAD51AP1, MAB21L4, TYMS,
SIL1, AURKAIP1, PPIB, NCR2, CAV1, GJC2, MID1, PRDM5, CCNK, DNAH17, DYRK1B, PEPD, DRG2, DCTN2, SMCP, PAAF1, PRAMEF11, TRIM37, DAPK3, TMEM238L, SPRED2, MNMIP1, HNRNPDL, LOC399904, NME1,
PTPN14, NME5, UBE2E1, HTR7, SARAF, CYP2U1, SNX3, SPTBN1, DDAH1, MIR622, STUB1, CEBPB, ACADVL, AGAP2, YY1AP1, GAA, VPS26A, RNF126, ACTL7A, CREB1, PLSCR4, NDUFA2, TGFB1, SCGB2A1, UTP20,
PRKN, SYT5, HLCS, CLCC1, PROCR, AMIGO2, NACA2, DISC1, RNF141, SELE, ATP1B1, CHRD, NPTX2, CDK5, SSTR1, ABCA12, TSPAN3, CDH20, ACSM1, HADH, BAZ2A, MEX3C, IER3, ACVR1B, NDUFV2,
FKBP4, MLH1, PUF60, IL22RA1, GFM1, GATAD1, GABRQ, CHRNE, SNTA1, GLRX5, EMSY, BCORL1, PEG10, CACNG2, MADD, KRT81, DOCK6, FAP, MIA3, BOK, ELOVL1, VAC14, TTC22, HSPA9, PRMT2IP,
ATP6AP1, SEMA3D, DDR1, TBKBP1, EIF3K, LGALSL, FAM110D, SPATA6, CAPN10, VPS50, STX6, SCGB1D2, DEXI, SYT1, LMNA, RAN, HERC3, TOM1L2, INHBC, KLRG1, EEF1A2, ARL2, SRSF7, TM9SF4, PELI2,
SLC2A1, GMCL1, DYRK1A, DPYSL2, PGAP6, TNIK, KREMEN2, CUL4A, KCNN1, ROBO4, ENOPH1, ZNF768, ALLC, COX8A, OXSR1, NCDN, RASGRP2, PDGFRB, CAB39, PF4, ANXA2, BCL2, TCTN3, MEP1A, WEE1,
RABIF, ATP8B2, LLGL1, PDE6G, PNPLA2, RGCC, GP6, GJA1, TLK1, SNRNP27, CORT, ABCC6, HYI, CBL, JAK3, ZNF696, SOAT2, TNKS, DDX47, LYPLA2P1, HIC1, PPIEL, TUBA8, POLR2L, SCGN
